Set: Sertindole
Species: Homo sapiens
Database: Enrichr library LINCS L1000 Chem Pert Consensus Sigs
Set type: genes differentially expressed after treatment with a drug or compound
Resource: https://maayanlab.cloud/sigcom-lincs/#/Download

Up-regulated or higher (245):
TMX4, ITPRID2, TBC1D8, CD44, PIM1, MYH10, LPAR1, RAD9A, NID2, ESD, COTL1, PSD3, PTGES, COL5A2, PIP, PCNA, INSIG1, PLBD1, JCHAIN, PDGFRL, SERPINE2, ADH5, HK2, SPP1, SCAND1,
TFPI2, PCOLCE, TNS3, GRIA2, FBN2, EXT1, SERPINB2, MN1, DGKA, KANK1, NPAS2, METRN, AHNAK2, TGFBI, POLR2I, ELOVL1, HMGA1, KRT7, CDC42BPA, HCFC1R1, MT1X, INHBA, FXYD5, SRPX, CBS,
PLPP2, NAGLU, PFKM, CTSD, CPNE1, LPAR2, SUPV3L1, C2CD5, LEPR, INAVA, HSPA2, PLAAT3, SLC39A8, DUSP4, RRBP1, PRKACB, FAP, ZNF91, HBD, PLAAT4, MYC, TRIB3, TMEM47, LTBP3, COG7,
MRC2, GPER1, GNAS, MEST, FTH1, SLC20A1, THBS2, SEMA5A, PLD3, PNMA8A, PYGB, EFHD1, IGFBP6, VPS13C, PLAUR, MPDZ, PKD2, HTRA1, BHMT2, ATP13A3, MT1F, LRP5, LDOC1, AMOTL2, FADS1,
BASP1, KCNE4, DDX42, GDF15, GSDME, LAMA3, LMCD1, VEGFC, STEAP3, AMIGO2, PIK3IP1, HES1, TGFB1I1, PBX1, PLAT, FN1, PLEKHM1, MAGI2, COL11A1, ALDH1A1, FBP1, DAP, AKR1C1, IRS1, CFB,
CUEDC1, VCAN, GPX1, LOXL2, SRC, ESR1, CHAC1, ANXA1, ADAM10, SLC38A4, CTNND1, SCG5, DIP2C, CRIP1, PRKD1, CLIP3, CEP57, SLC2A10, MT2A, RCN1, UCHL1, PSCA, UGDH, ASPH, CA12,
ITGA3, LRRC8D, MINPP1, OLFML2A, SPINK1, CDC20, CTSK, KYNU, MLPH, ZFP36L1, CEMIP, PPIB, GREM1, ACVR1, S100P, FADS2, SPRY2, TNC, SDC1, ID1, PTPRD, MYOF, RAPGEF2, TRIM8, AXL,
TKT, ABCA1, ITGB4, LMO2, SOWAHC, TXNDC9, IPO13, TRIP6, RBCK1, PHF20, SLC14A1, GPX2, KDELR3, CFH, RIN2, TFR2, SCNN1A, EHD3, ERLIN2, LAMB1, CAST, SCUBE2, PLEC, GABARAPL1, NINL,
SOCS2, VOPP1, RHOBTB3, CORO1B, AKR1C2, CXCL9, AOX1, PLSCR3, WASHC4, CD9, HMGCS1, NT5E, TNFRSF10B, SQLE, MAN1C1, PTP4A2, KCNN4, PCGF2, ZIC1, LGALS3BP, TM9SF3, ST3GAL5, PDGFRA, MMP11, CKAP4,
NACC2, SMPD1, CYP2E1, VEGFA, COL7A1, ORAI3, TMEM158, PLEKHA5, RTN1, TCF7L1, COL6A1, ATP2A3, QPCT, FST, TRAPPC3, ZMYND8, NID1, GPRC5A, TPCN1, MICAL2

Down-regulated or lower (243):
PDZK1IP1, LPL, CALD1, APOA1, GINS3, SFTPC, LMO4, PI3, KLK7, CSTA, HSPB1, IMPA2, C1QA, HOPX, SLN, GSTA1, CMC2, EGLN1, GZMB, SDHAF3, KIF5B, BAMBI, NPTX2, HAND1, CAV1,
FOSL2, STX3, HOXC6, TBPL1, TCTN2, YME1L1, HSPH1, MOB4, P2RY14, APOBEC3G, ODC1, CLEC2B, EGR2, MATN2, OPHN1, MS4A6A, ALDH3B2, CAV2, ANGPT2, SPINK5, VAMP8, MAGEA11, SCD5, MXRA7, E2F6,
PIN1, ITGB1BP1, SPARCL1, PNO1, CLDN1, TCP1, TRIM36, SLC34A2, GOLT1B, CEBPZ, GZMH, COL4A2, TDG, POLR2K, EXOC5, MAOB, MTF2, CPA3, SERPINB3, HSPA6, HLA-DRB1, BATF3, CASP10, ANKRD46, LRRN3,
PLA2G2A, KRT16, PGBD5, ASCL1, GATA6, ATF3, KLK8, PRDX2, RASGRP1, FERMT2, POMP, DIRAS3, GLO1, S100A7, NUSAP1, GATA4, ISL1, TCF21, SPRR1B, TARP, BCL11A, DSG1, LPCAT1, RNASE1, EPHA4,
ASF1B, MAGEA6, HIC2, ABCB1, EPCAM, MRPL33, LMO3, TENT5A, DSP, MAGEA3, SPRR2B, CHST12, SLC6A14, SERPINB6, TTN, NCAM1, NKX2-1, CLDN10, CX3CL1, HLA-DPA1, BBOX1, TMSB15A, SESN1, BMI1, MYH3,
SCML2, MTERF3, EML4, PRR5L, PSMC3, SRSF7, HERC5, RARRES1, ACE2, DRC9, LYN, DYNLT1, ABCG2, STAP2, RAB5C, IRF8, MS4A4A, CYCS, ZNF528, PRKCB, CH25H, CCL18, ATF5, CKB, TYROBP,
USP18, HSPB8, COQ8A, IL1R2, MYL12B, DNAJA1, SLC46A3, NLRP2, RGS1, NIP7, CCL5, UTRN, CD34, FABP6, SLA, LYVE1, BAD, HLA-DQA1, EFNA1, PRMT5, FOLR1, FABP7, AMDHD2, LTF, HSPD1,
MGST3, SPRR1A, GPR171, SHQ1, PTPRN2, GADD45G, FILIP1L, IL18R1, STAR, SELENOP, CES3, ATP8A1, SIRT3, PDZD2, TGFBR2, NR3C1, IDH3A, LAMP3, DNMT3A, GABARAPL2, TSPAN13, RBP1, NXT2, LAPTM5, CCL20,
ARPC5, SFTPA2, OTULINL, SERPINB4, ELL2, DES, PRF1, NFATC3, FCGR3B, KLK10, ERG, SCAMP1, NEDD8, BAG3, CXADR, TPK1, HSPA4L, APOLD1, PGC, KRT10, DLK1, PDZK1, KRT6A, TUBB2A, DCTN3,
S100A9, SFTPB, ABHD17B, EMP2, CDC25A, ZNF552, SDC2, PPP1R13B, ALOX5AP, PHOX2B, TIAM1, SFN, CD69, CHODL, KRT1, S100A8, PAGE4, CHSY1
